Organism: Homo sapiens
Source: PROGENy, top 500 responsive genes
Method: consensus signature learned from many pathway perturbation experiments; genes are ordered by significance

Genes that rise when the pathway is active (377):
- LINC00312: weight 4.43
- TSPAN2 (tetraspanin 2): weight 5.50
- SMAD7: weight 7.63
- NOX4: weight 5.91
- COL4A1: weight 6.34
- CAVIN4: weight 4.60
- ID4: weight 4.17
- BMPR2: weight 4.02
- SKIL: weight 4.27
- RASL11B: weight 2.72
- COMP (cartilage oligomeric matrix protein): weight 9.90
- LMCD1: weight 5.68
- MRAS: weight 5.20
- ID1: weight 12.35
- SYT15: weight 3.86
- CILP: weight 4.65
- CNN1: weight 4.95
- ADAM12: weight 3.97
- ITGA11: weight 3.39
- COL5A1: weight 5.22
- MFAP4: weight 5.81
- FSTL3: weight 6.81
- IL11: weight 6.33
- ID3: weight 10.48
- NINJ2: weight 3.88
- PLN: weight 2.75
- BGN (biglycan): weight 3.24
- CRLF1: weight 4.83
- CALD1 (caldesmon 1): weight 3.05
- MYOZ1: weight 4.96
- COL4A2: weight 4.22
- PMEPA1: weight 8.10
- SAMD11: weight 4.98
- COL1A1: weight 3.57
- NUAK1: weight 6.10
- ATP10A: weight 2.78
- CDH2: weight 3.29
- LTBP2: weight 4.37
- EFR3B: weight 1.33
- TPM1: weight 4.60
- XYLT1 (xylosyltransferase 1): weight 3.20
- SLCO2A1: weight 4.87
- SYNDIG1: weight 1.84
- GRIA3: weight 1.09
- XRCC4: weight 3.38
- RUSC2: weight 2.35
- ACOX3: weight 2.72
- LECT2: weight 2.91
- UNC5B: weight 3.83
- GALNT10: weight 3.05
- ACTC1: weight 3.34
- LRRC32 (leucine rich repeat containing 32): weight 5.29
- OPCML: weight 4.47
- PKNOX2: weight 2.05
- RFLNB: weight 7.31
- LRRC15: weight 2.30
- PODNL1: weight 2.15
- DACT1: weight 6.22
- HSD17B6: weight 4.78
- GOPC: weight 2.85
- RASD2: weight 3.38
- KIRREL3: weight 2.54
- SH3PXD2A: weight 3.88
- FBLN5 (fibulin 5): weight 4.92
- MEX3B: weight 3.98
- C3orf80 (chromosome 3 open reading frame 80): weight 4.81
- PLCB4: weight 3.93
- ISLR2: weight 2.47
- YIPF5: weight 2.81
- OLFM2: weight 2.07
- CHST3: weight 2.22
- TUFT1: weight 6.01
- SPHK1: weight 6.09
- SEMA7A: weight 3.89
- P2RX1: weight 2.76
- CDKN2B: weight 3.37
- PAWR: weight 2.55
- SNAI1 (snail family transcriptional repressor 1): weight 3.57
- LIMS2: weight 2.27
- TNFSF4: weight 5.50
- NEDD9 (neural precursor cell expressed, developmentally down-regulated 9): weight 4.36
- SMAD6: weight 2.80
- DGKI: weight 2.24
- BCOR: weight 2.74
- SGPL1 (sphingosine-1-phosphate lyase 1): weight 2.58
- SMURF1: weight 1.54
- SPECC1: weight 2.57
- ARFGAP1: weight 2.07
- UACA: weight 2.62
- SLC16A2: weight 3.14
- DCBLD1: weight 3.90
- KCTD11: weight 6.19
- ARHGEF40: weight 2.00
- DSP: weight 5.98
- DYSF: weight 2.46
- COL10A1 (collagen type X alpha 1 chain): weight 1.16
- CSDC2 (cold shock domain containing C2): weight 1.66
- KIF26B: weight 1.28
- LIN7B: weight 1.74
- DLX2: weight 2.67
- ADAMTSL3: weight 1.21
- PRR5L (proline rich 5 like): weight 2.03
- SEPTIN11: weight 3.12
- NXPH4: weight 1.67
- PDLIM3: weight 2.38
- PGM3 (phosphoglucomutase 3): weight 2.58
- DLC1: weight 1.68
- TNS1 (tensin 1): weight 2.99
- AUTS2: weight 1.68
- CDC42SE1: weight 2.14
- BMP6: weight 1.63
- DCLK2: weight 1.26
- GRB10: weight 3.17
- NRBF2: weight 3.04
- SMCO4: weight 3.86
- ADCY7: weight 2.40
- FAP: weight 2.78
- ERG: weight 0.99
- IGF1: weight 1.41
- SULF1 (sulfatase 1): weight 4.74
- EXTL1: weight 1.66
- HAS1: weight 2.34
- HACD1: weight 1.98
- LDLRAD4: weight 1.71
- EPHB3: weight 1.93
- CTPS1: weight 6.37
- MAP3K2: weight 1.92
- RASGRP1: weight 5.18
- DIXDC1: weight 1.85
- SYNPO2L: weight 3.38
- POSTN: weight 3.00
- DYRK2: weight 2.21
- PXDC1: weight 2.64
- TM6SF1: weight 3.29
- GXYLT2: weight 4.35
- CBFB: weight 2.93
- MAMDC2 (MAM domain containing 2): weight 4.90
- COL8A2: weight 1.72
- MYOM3: weight 0.90
- SHROOM4 (shroom family member 4): weight 1.45
- AMIGO2: weight 6.47
- ANKLE2: weight 1.79
- FERMT2: weight 3.53
- ADAMTS4: weight 1.24
- RNF121: weight 1.28
- HES1: weight 3.70
- VSTM4: weight 0.95
- KLHL26: weight 1.59
- GLI2: weight 1.38
- PPP1R13L: weight 2.84
- EPHB2: weight 1.60
- MAP6: weight 1.16
- ITGA4: weight 3.93
- JUNB: weight 6.01
- LRRN3: weight 2.01
- GADD45B: weight 5.00
- CHST11: weight 3.26
- ZNF48: weight 1.75
- CLDN14: weight 1.63
- DSE: weight 2.33
- NDEL1: weight 1.27
- GSTT2 (glutathione S-transferase theta 2 (gene/pseudogene)): weight 2.13
- CLTCL1: weight 2.30
- BLOC1S2: weight 3.45
- ITIH3: weight 2.19
- OLFML3: weight 2.96
- RCN3: weight 1.77
- MLXIP: weight 1.82
- SERPINE1: weight 6.46
- HECTD2 (HECT domain E3 ubiquitin protein ligase 2): weight 1.38
- FHL3: weight 1.88
- IVNS1ABP (influenza virus NS1A binding protein): weight 3.23
- PNMA1: weight 2.38
- APBB2: weight 1.59
- MAMLD1: weight 3.92
- MBOAT2: weight 2.42
- DZIP1L: weight 1.20
- XIRP1: weight 3.58
- ITGAV: weight 3.45
- CTIF: weight 1.52
- TMC7: weight 1.79
- PDGFA: weight 3.68
- RBP1: weight 2.15
- SLN: weight 1.54
- COL1A2: weight 2.17
- PDGFC: weight 3.29
- ADAM19: weight 2.45
- AQP1: weight 1.80
- COL16A1: weight 2.57
- AGPS: weight 2.45
- P4HA3: weight 1.47
- PRRX2: weight 1.21
- FBXL21P: weight 1.29
- R3HDML: weight 1.45
- PLXND1: weight 1.84
- CREB3L2: weight 1.70
- ARK2N: weight 1.25
- ST6GAL2: weight 1.45
- GLS: weight 1.97
- MCF2L2: weight 1.58
- DHRS2: weight 3.56
- PHTF2: weight 1.63
- RARA (retinoic acid receptor alpha): weight 1.36
- LIMK2: weight 2.79
- ZMIZ1: weight 1.96
- NGF: weight 1.46
- NKD1: weight 1.18
- LIMK1: weight 1.20
- WWC2: weight 1.44
- FN1: weight 4.11
- PDE11A: weight 0.96
- TGFBR1: weight 2.28
- TSPAN13: weight 3.99
- GOSR2: weight 1.01
- SCX: weight 2.05
- TGFB1: weight 1.98
- RHOJ: weight 2.71
- ADAMTS2: weight 1.67
- NGEF: weight 1.58
- S1PR5: weight 1.22
- IGFBP7: weight 1.96
- LANCL2: weight 1.57
- TCF4: weight 2.43
- SMAD9: weight 2.15
- GABRQ (gamma-aminobutyric acid type A receptor subunit theta): weight 0.84
- AMTN: weight 2.47
- TENM4: weight 2.03
- FOXP1: weight 1.59
- C5orf46: weight 3.71
- SLC10A3: weight 1.66
- AMZ1 (archaelysin family metallopeptidase 1): weight 1.10
- ZNF821: weight 0.90
- CACHD1: weight 1.83
- WNT5B: weight 1.60
- PID1: weight 1.61
- LARP6: weight 1.60
- ACOX1: weight 1.25
- SYNE1: weight 1.12
- SLC22A3 (solute carrier family 22 member 3): weight 1.25
- COL7A1: weight 3.23
- DUSP26 (dual specificity phosphatase 26): weight 0.86
- SEC14L2: weight 1.64
- CCL11: weight 1.66
- SLC6A19: weight 2.66
- ABLIM2: weight 0.92
- PCK2: weight 4.44
- ADGRF5: weight 1.49
- CYP27C1: weight 2.06
- ID2: weight 5.85
- UBL3: weight 2.73
- HBEGF (heparin binding EGF like growth factor): weight 3.84
- PTPN21: weight 1.30
- DRP2: weight 0.89
- PIEZO1: weight 1.24
- SSBP3: weight 2.07
- ANKRD44 (ankyrin repeat domain 44): weight 2.04
- AEBP1: weight 1.55
- TSHZ3: weight 2.15
- ANKRD1: weight 4.21
- ADRA2A: weight 1.50
- ADAMTS6: weight 1.64
- ARL4A: weight 3.23
- MAP3K4: weight 2.40
- LCE3D: weight 2.34
- IER5L: weight 4.13
- SPARC: weight 2.75
- KLC1: weight 1.26
- SLC7A5: weight 5.05
- TMEM190: weight 1.49
- CCDC80 (coiled-coil domain containing 80): weight 3.95
- HOXC9 (homeobox C9): weight 1.62
- DPY19L1: weight 1.04
- MRC2: weight 1.46
- MINAR1: weight 1.29
- VCAN: weight 4.32
- CHFR: weight 1.46
- TBX3: weight 1.96
- MFAP3L: weight 1.15
- TLL2: weight 0.89
- QPCT: weight 3.21
- EGR2: weight 6.44
- C3orf52: weight 2.07
- ASS1: weight 5.73
- SLC3A2: weight 3.48
- INHBB: weight 2.69
- SEL1L3: weight 1.55
- FZD7: weight 3.60
- ZNF281: weight 1.99
- MMP2: weight 1.78
- NPHS2: weight 0.80
- NOTCH3: weight 1.38
- GPX7: weight 1.61
- PTPRE: weight 1.70
- WTIP: weight 1.34
- SLC19A2: weight 3.07
- JPH2: weight 1.02
- HNF4A: weight 0.84
- GATA2 (GATA binding protein 2): weight 1.35
- PDGFRB: weight 1.70
- ATOSB (atos homolog B): weight 1.47
- HEY1: weight 3.44
- SMARCD3: weight 1.28
- ATP13A2: weight 1.57
- BEND7: weight 0.92
- PRKCI: weight 1.58
- PRPS1: weight 2.83
- PRG4: weight 1.36
- COL5A2: weight 2.61
- NOTCH2: weight 1.69
- CAMKK1: weight 0.95
- PSAT1: weight 6.25
- CSRP2: weight 2.94
- SERTAD1: weight 3.57
- PPFIA1: weight 1.12
- LIMCH1: weight 2.16
- DNAJB5: weight 1.64
- IL13RA1: weight 1.92
- TET3: weight 1.36
- PDLIM7: weight 1.59
- DOCK9: weight 1.11
- ADGRA2 (adhesion G protein-coupled receptor A2): weight 1.51
- NALCN: weight 1.70
- CSN1S1: weight 0.77
- STK38L: weight 2.33
- SPTLC2: weight 1.30
- FBXO32: weight 4.18
- LBH (LBH regulator of Wnt signaling pathway): weight 3.69
- CEBPG (CCAAT enhancer binding protein gamma): weight 3.28
- CRIP2: weight 2.43
- FNIP2: weight 2.47
- FRMD6: weight 3.11
- MAGI1: weight 0.71
- SLAMF8: weight 2.67
- EML1: weight 1.59
- INHBE: weight 3.54
- SKI: weight 1.36
- CCN2: weight 7.72
- PLEK2: weight 3.13
- DNAJC22: weight 1.28
- TEAD4: weight 1.86
- SS18 (SS18 subunit of BAF chromatin remodeling complex): weight 1.36
- TAGLN (transgelin): weight 4.17
- DOK6: weight 1.06
- UBE2J1: weight 1.55
- EVA1A: weight 2.97
- NKIRAS2: weight 1.10
- AREL1: weight 1.09
- ZNF175: weight 0.96
- HPS5: weight 2.20
- MTHFD2: weight 4.81
- PHLDB1: weight 1.01
- SAMD1 (sterile alpha motif domain containing 1): weight 0.95
- TP53I3: weight 5.25
- RASSF2: weight 3.07
- ODAPH: weight 2.70
- SACK1G: weight 1.78
- MFAP2: weight 1.92
- HOMER1: weight 3.07
- GOLGA5: weight 1.49
- SORBS1: weight 1.45
- IHH (Indian hedgehog signaling molecule): weight 0.70
- RNF217 (ring finger protein 217): weight 1.76
- PDLIM4: weight 1.62
- CHRNA9: weight 1.48
- GRK4: weight 0.56
- TBC1D16 (TBC1 domain family member 16): weight 1.29
- HDGFL3: weight 1.30
- GLIPR2: weight 2.42
- MBD4: weight 1.49
- NALF1 (NALCN channel auxiliary factor 1): weight 1.45
- GOLT1B: weight 1.89
- OXTR (oxytocin receptor): weight 3.37
- ARF4: weight 1.72
- DERL1: weight 0.92
- ELN: weight 0.87
- CSRP1: weight 2.43
- SLC22A15: weight 2.76

Genes that fall when the pathway is active (123):
- NOX1 (NADPH oxidase 1): weight -1.05
- GDF5 (growth differentiation factor 5): weight -1.94
- CLDN11 (claudin 11): weight -3.69
- AK5 (adenylate kinase 5): weight -3.36
- ABCA6 (ATP binding cassette subfamily A member 6): weight -3.27
- MSR1 (macrophage scavenger receptor 1): weight -1.76
- LRRN4CL (LRRN4 C-terminal like): weight -3.78
- ABCA8 (ATP binding cassette subfamily A member 8): weight -1.71
- RXFP1 (relaxin family peptide receptor 1): weight -2.28
- FRMPD4 (FERM and PDZ domain containing 4): weight -1.22
- MRGPRF (MAS related GPR family member F): weight -1.79
- PDE7B (phosphodiesterase 7B): weight -2.93
- SLC14A1 (solute carrier family 14 member 1 (Kidd blood group)): weight -3.74
- RTL3 (retrotransposon Gag like 3): weight -1.89
- TSPAN8 (tetraspanin 8): weight -3.14
- HSD11B1 (hydroxysteroid 11-beta dehydrogenase 1): weight -4.75
- CAVIN2 (caveolae associated protein 2): weight -2.98
- BMPER (BMP binding endothelial regulator): weight -2.94
- ANXA10 (annexin A10): weight -4.33
- KIT (KIT proto-oncogene, receptor tyrosine kinase): weight -3.19
- FOXA2 (forkhead box A2): weight -1.65
- OSR1 (odd-skipped related transcription factor 1): weight -3.05
- JADE2 (jade family PHD finger 2): weight -2.14
- GPR4 (G protein-coupled receptor 4): weight -1.56
- ABCA9 (ATP binding cassette subfamily A member 9): weight -1.34
- ARHGAP29 (Rho GTPase activating protein 29): weight -2.74
- PDE5A (phosphodiesterase 5A): weight -2.26
- SMAD3 (SMAD family member 3): weight -2.97
- LPAR1 (lysophosphatidic acid receptor 1): weight -3.30
- KCNK2 (potassium two pore domain channel subfamily K member 2): weight -2.53
- MEOX2 (mesenchyme homeobox 2): weight -1.43
- CNKSR3 (CNKSR family member 3): weight -1.93
- PDE1A (phosphodiesterase 1A): weight -1.40
- TGFBR3 (transforming growth factor beta receptor 3): weight -4.29
- ECI2 (enoyl-CoA delta isomerase 2): weight -2.23
- MGAT4C (MGAT4 family member C): weight -27.80
- MAPRE2 (microtubule associated protein RP/EB family member 2): weight -1.35
- BMP4 (bone morphogenetic protein 4): weight -2.97
- LINC00472 (long independently transcribed non-coding RNA 472): weight -2.01
- CDC25B (cell division cycle 25B): weight -2.97
- NOVA1 (NOVA alternative splicing regulator 1): weight -1.10
- AGFG2 (ArfGAP with FG repeats 2): weight -0.81
- TFPI (tissue factor pathway inhibitor): weight -2.59
- TRERF1 (transcriptional regulating factor 1): weight -2.34
- TRPA1 (transient receptor potential cation channel subfamily A member 1): weight -1.80
- GPR39 (G protein-coupled receptor 39): weight -1.71
- APOH (apolipoprotein H): weight -1.05
- CCDC198 (coiled-coil domain containing 198): weight -0.85
- PAMR1 (peptidase domain containing associated with muscle regeneration 1): weight -1.64
- ATP8B1 (ATPase phospholipid transporting 8B1): weight -2.07
- CRADD (CARD and death domain containing adaptor protein): weight -1.52
- EHMT2 (euchromatic histone lysine methyltransferase 2): weight -1.05
- CPED1 (cadherin like and PC-esterase domain containing 1): weight -1.81
- BDKRB2 (bradykinin receptor B2): weight -2.07
- PLIN2 (perilipin 2): weight -2.17
- ANAPC13 (anaphase promoting complex subunit 13): weight -1.43
- LETM2 (leucine zipper and EF-hand containing transmembrane protein 2): weight -2.14
- DENND2A (DENN domain containing 2A): weight -1.70
- TERT (telomerase reverse transcriptase): weight -1.16
- PPIL6 (peptidylprolyl isomerase like 6): weight -0.89
- TGFBR2 (transforming growth factor beta receptor 2): weight -3.15
- LRRC20 (leucine rich repeat containing 20): weight -1.57
- AOX1 (aldehyde oxidase 1): weight -2.44
- MASP1 (MBL associated serine protease 1): weight -0.74
- LSS (lanosterol synthase): weight -1.93
- TSPAN4 (tetraspanin 4): weight -1.96
- PDGFD (platelet derived growth factor D): weight -2.48
- SGCE (sarcoglycan epsilon): weight -1.93
- LINC02817 (long independently transcribed non-coding RNA 2817): weight -1.24
- ACKR4 (atypical chemokine receptor 4): weight -1.92
- FGF10 (fibroblast growth factor 10): weight -1.05
- FBXO24 (F-box protein 24): weight -0.70
- TXNRD1 (thioredoxin reductase 1): weight -2.08
- LPAR4 (lysophosphatidic acid receptor 4): weight -1.11
- ANXA13 (annexin A13): weight -1.00
- TM4SF20 (transmembrane 4 L six family member 20): weight -1.37
- LMO3 (LIM domain only 3): weight -1.20
- KCND2 (potassium voltage-gated channel subfamily D member 2): weight -1.40
- CA12 (carbonic anhydrase 12): weight -2.92
- CLEC2B (C-type lectin domain family 2 member B): weight -2.34
- SFRP1 (secreted frizzled related protein 1): weight -2.54
- KCNN3 (potassium calcium-activated channel subfamily N member 3): weight -0.96
- ADH1B (alcohol dehydrogenase 1B (class I), beta polypeptide): weight -1.38
- FER1L6 (fer-1 like family member 6): weight -1.27
- FGL1 (fibrinogen like 1): weight -1.03
- ADH1C (alcohol dehydrogenase 1C (class I), gamma polypeptide): weight -1.47
- SHC3 (SHC adaptor protein 3): weight -1.04
- RSPO3 (R-spondin 3): weight -2.08
- DAPK1 (death associated protein kinase 1): weight -2.00
- PDE8B (phosphodiesterase 8B): weight -1.28
- SLIT2 (slit guidance ligand 2): weight -2.07
- ITGA10 (integrin subunit alpha 10): weight -1.74
- NRGN (neurogranin): weight -2.39
- GNAI1 (G protein subunit alpha i1): weight -1.97
- RXFP2 (relaxin family peptide receptor 2): weight -0.90
- RESF1 (retroelement silencing factor 1): weight -2.36
- FAM110B (family with sequence similarity 110 member B): weight -1.53
- ALDH3A2 (aldehyde dehydrogenase 3 family member A2): weight -1.98
- C5 (complement C5): weight -2.15
- ARHGAP6 (Rho GTPase activating protein 6): weight -1.03
- PTN (pleiotrophin): weight -1.32
- MGARP (mitochondria localized glutamic acid rich protein): weight -2.74
- MME (membrane metalloendopeptidase): weight -2.74
- HGF (hepatocyte growth factor): weight -1.27
- PPL (periplakin): weight -3.21
- KITLG (KIT ligand): weight -1.81
- CFH (complement factor H): weight -2.07
- AR (androgen receptor): weight -1.11
- DPF3 (double PHD fingers 3): weight -0.88
- CEBPD (CCAAT enhancer binding protein delta): weight -3.35
- KRTAP1-5 (keratin associated protein 1-5): weight -3.53
- RAC2 (Rac family small GTPase 2): weight -2.45
- GPR37 (G protein-coupled receptor 37): weight -1.68
- LGSN (lengsin, lens protein with glutamine synthetase domain): weight -1.29
- SPX (spexin hormone): weight -1.19
- HFE (homeostatic iron regulator): weight -0.93
- WLS (Wnt ligand secretion mediator): weight -2.60
- UGCG (UDP-glucose ceramide glucosyltransferase): weight -3.09
- CSGALNACT1 (chondroitin sulfate N-acetylgalactosaminyltransferase 1): weight -2.09
- GALNT12 (polypeptide N-acetylgalactosaminyltransferase 12): weight -2.29
- PDK4 (pyruvate dehydrogenase kinase 4): weight -2.80
- EVI2B (ecotropic viral integration site 2B): weight -2.65
- VIPR1 (vasoactive intestinal peptide receptor 1): weight -1.86

Pathway: TGFb
